# GSE171837 0 V 3 BORTEZOMIB HUMAN (part 1 of 2)

Organism: Homo sapiens
Source: Enrichr library RummaGEO DrugPerturbations 2025
Set type: genes differentially expressed after treatment with a drug or compound
Resource: https://rummageo.com/

Up-regulated or higher (1842):
SH2D2A, KCNMB4, SPATA13, ZFHX3, CDCA5, EHD1, TEDC2, GPX7, ARL2, BCAT2, DCAF17, TK1, RASA3, KANK1, GPAA1, SLC38A10, DAZAP1, UNC13C, ENDOG, SLC39A10, ASPH, NEO1, VEGFB, ARMC1, PRR12,
SSRP1, DARS1, GAMT, SF3B5, ASF1B, LRIG1, MCIDAS, RCSD1, RGS14, RCC1, OGDH, FLOT2, RFT1, KLF2, KLHL8, AK4, CD59, RAI1, ANKRD37, UNG, DGKZ, HLTF, B3GAT3, MRPL34, NCBP1,
SIX5, MAZ, VARS1, CCDC69, C1QBP, MRM1, TRIM9, ARPC5L, SLC16A14, ARHGAP11A, TSPYL5, MFSD6, E2F2, UBR7, CLASP2, PTEN, TNFRSF19, PALS2, EIF4G1, ZMIZ1, SORL1, B3GNT2, NCKIPSD, FCGRT, LARS1,
HLA-DRA, MAVS, RNF170, CAPN2, ETFB, THRA, KREMEN2, TCF19, BAX, DHCR24, FAM53B, SSX2IP, POLE3, WNT10B, SLC2A4RG, PIK3AP1, PIKFYVE, LRRC20, POLD1, WWC1, KCNAB2, RBBP8, OMA1, AGAP3, DLAT,
UTP20, FOXN2, GNG7, CFAP97, LRR1, HMGN2, MFHAS1, FBH1, MIPEP, PHLPP2, HNRNPAB, HNRNPR, LDHB, FKBP5, PPP3CA, APBB1IP, PDHA1, KCNH4, LSM14B, STXBP1, DPEP3, RPUSD2, RNF208, CREB3L2, PTMA,
HNRNPUL1, MBNL3, CHRNA5, ACADSB, USP1, STUB1, ESYT2, ZMYND19, IDH3A, SH2D5, CARMIL2, PEBP1, ATP2B1, RPP25, SESTD1, ANKRD33B, HNRNPF, EPB41L1, ABR, SSBP4, PIGM, SCARB1, AMDHD2, LTBP3, BTBD2,
NECTIN1, ERO1A, FEN1, NTHL1, N4BP3, CD320, ATPAF1, UCK2, ZNF217, ESPL1, PFKP, ARHGAP31, ANKRD44, LYPLA1, TBC1D4, CCDC138, DUSP2, LRRC45, SENP3, APOL3, PET117, ARID1B, NIPSNAP2, ICAM2, CKB,
TMEM164, ZC3H4, UBAC1, CLCN2, HOMER2, BTK, SRP9, NPPC, NUDT19, DPEP2, BMP6, EBPL, CIP2A, SLC16A7, TPX2, ATP7B, PAFAH1B3, FAM120A, ZWILCH, RUNX3, SOAT2, CCNY, BEND3, COLGALT1, ATIC,
PPDPF, ABCC4, SPIN4, PSMB9, IDI1, DEK, POLA1, H2AZ2, POLR1G, PIP4K2B, PLK1, FBXO5, GATAD2A, XRCC3, SNRNP25, PRKAG3, GFOD1, POLE2, CDT1, MTFR2, SLC66A3, ADARB1, EIF4EBP2, CHML, TEX264,
NEMP1, ZC3HAV1L, CLYBL, ABHD15, SEMA4A, RXYLT1, USP25, PACS1, PRKCD, LRWD1, MED14, NUP155, DLGAP5, CHEK1, HOOK3, MASTL, SLC39A3, GEMIN5, ETS1, RAB11FIP4, WDR5, CERS2, MND1, PRMT6, ACAP1,
TTC7A, CHST14, ATP8B2, SOX4, COASY, CCND2, RIPOR1, COTL1, IVD, MAGOHB, FAM81A, FASN, CHST11, PLEKHH3, FOXRED2, MIS18A, TMX4, JTB, NASP, KISS1R, DYRK2, DDX17, RAPH1, HNRNPK, RAD23A,
NPR2, PDXP, ORAI1, ACKR4, IL16, CERK, CTDSP2, TRIM28, UPF1, TCTN3, KIAA2013, POLR1A, BRCA2, C1orf21, SNX8, SPIRE1, XYLT2, ETV4, EPHB4, MLLT3, DNMT1, DRAP1, SRSF3, DNA2, VAT1,
NDC80, SOD2, HDAC2, C21orf91, TRIM25, GRAMD1A, MTCH2, MYL12A, DOCK10, LOXL4, ADISSP, AGPAT3, PPP1CA, CCDC85B, SOBP, PRRT3, RRP1B, COMMD3-BMI1, ODF2, LPCAT4, PLXNC1, POLR2E, RNF144A, ANO9, PCM1,
ACSL4, STYX, DCTPP1, ACD, SLC35B4, CAMKK2, SLC25A39, SKA3, PCLAF, E2F1, POLDIP2, FOXD1, TFAM, ASPNAT, MAP3K21, UBE2J1, SNU13, NETO2, CYFIP2, NDUFAF3, ADAMTS10, RACGAP1, GALNT12, HAGHL, RNF138,
BHLHA15, TICRR, SLC25A15, FIRRM, PM20D2, WDFY2, NSD2, BARD1, HPCAL1, GRK2, SLC25A13, ACLY, CNTNAP1, SH3PXD2A, ATAD2, KDM1B, SLC25A5, PDCD11, PMP22, CEP55, MRPS16, PGAP2, HPGD, IL2RB, AGPAT2,
TRAF4, NAGLU, ABHD17C, MTMR12, APPL1, MZT1, B4GALT2, RIN3, SUB1, THEM4, GATD3, TMEM230, STMN1, TET1, SAPCD2, GNAZ, HMGB1, EFHD2, GALNT1, NAGA, NIN, PATZ1, AK2, FDPS, ADAM19,
YWHAE, DHRS13, XPO1, PDE6D, ARHGAP45, NEK2, PHF19, FUS, EML4, CTXN1, UXS1, TNFRSF17, VOPP1, YEATS4, CRTAP, KLF10, MOGAT1, TRIM65, IRF5, SAMHD1, LMNB1, ANAPC1, UROS, CGN, DOK3,
MCM10, MCM4, NAV1, RB1, SEC14L2, CBFA2T3, SIPA1, SLC2A5, GRK6, GPX1, MPG, CDK6, RECQL4, TIMCC, PPA2, EEFSEC, RIMKLB, TIPIN, CHTF18, H6PD, CD48, DHTKD1, ALDH3B1, KIF1C, GUCD1,
EI24, ESD, FLII, SF3B3, ITM2C, SORT1, CBX5, TCOF1, PYGB, CRACR2A, MARCKSL1, EXOSC9, PRR5, TMEM52, SLC19A1, ATP5F1B, AP1S3, KLHL6, ATP8A1, PRMT1, PAQR4, SLC29A1, FANCA, TMTC4, TMSB10,
KNL1, TMEM129, ATP5MC1, STS, RAB36, PEX5, GJD3, SLC35E1, CHKA, AUNIP, SINHCAF, GPR160, CDC20, CEP41, SPRED2, SLC2A6, DUT, TSPAN33, MRTFB, RMI1, SFXN2, TPI1, HEATR3, MRPL35, TONSL,
BTN2A2, CENPF, ACACA, OAF, TRAPPC9, RAB3A, GRAMD4, TTYH3, ST3GAL1, DNASE1L1, UBASH3B, PGAM4, MSH5, PALD1, PTCH1, TSPAN5, PSKH1, KIAA1549, HLA-DMB, MAP3K5, PLEKHJ1, ORC6, ZMYM3, UBE2E1, PPA1,
OPLAH, SOX12, GPD1L, ISG20L2, ADIPOR2, GART, SYNC, MELK, DCK, CARNMT1, ARL4C, IMPA2, NDST1, WDR81, GTSE1, GALNT6, CCND1, TTYH2, PI4K2B, PTBP3, XPO5, AKR7A2, H3-3B, DDX41, ENDOD1,
MICAL3, ATP5PD, ST6GAL1, STAT6, RAB37, KNOP1, SLC38A1, PPTC7, PNPO, HSD17B8, CCNQ, KIF15, DCAF7, HLA-A, HDAC4, NPM1, KLF13, PAXIP1, SCAMP5, UCHL5, GCAT, RAC2, PFN2, SPATA20, SH2D3C,
SCMH1, GATD1, TNFRSF1B, PPP1R35, ATXN10, KAT14, KCNS3, TSR3, POLD3, SYNGR3, NDUFV2, JADE2, HPRT1, MRPL12, BZW2, ZNF768, ELAVL1, GGCT, SH3BP1, NCR3LG1, SHMT1, PPP1R14B, SCD, ROCK2, MEX3D,
HASPIN, BMP8B, KCNA3, ACTR1B, TARBP1, PEG10, STIMATE, SMC6, SEMA3G, ACOD1, CNOT10, ZNF367, LYN, PYCR2, RUSC1, CS, HMGN3, AKAP1, STMN3, NUP107, ANAPC5, PRPS2, PITPNC1, PFKL, EIF5AL1,
SH3D19, DBN1, CASK, PIP5K1C, CPLX1, FKBP4, PAGR1, DHDDS, PCYT2, SCGB1D1, SMCHD1, EEF2K, IQGAP2, HAT1, SSTR3, SMARCA4, POLR3H, MCM6, ZC3H7B, OXCT1, MSMO1, TSEN54, SRMS, USP13, ATP5F1D,
NT5DC1, GALNT15, PPFIA3, RBBP4, NARS2, SKA1, SLC38A5, WDHD1, LDHA, IRAK1, ATP1A3, PSMB8, B4GALT6, RHBDF2, KIFC1, HIP1, INSIG1, UBTF, SKI, ACADS, SLC17A9, CDK4, SMARCC1, ZDHHC20, PPIA,
TMEM120B, GNA12, MFSD12, MBNL1, PLEKHG4, PPP1R9B, CDCA3, PSMB10, TIMMDC1, PIGW, ECE1, FANCF, TRAM2, MLC1, PPM1F, B4GAT1, SUN1, GRINA, ATAD3B, DBI, NCOA3, PDE7A, SMC4, KLHL23, BUB1,
HLA-B, JADE1, PLK4, SAE1, TFRC, ZNF672, FKBP11, FN3KRP, TRAP1, SNRPD2, METAP1, MCC, MMS22L, ACTN4, SEPTIN3, CCM2, DTD1, PDE4A, NT5C1A, CCNI, DCXR, PBK, SND1, PRAG1, ADAP1,
PALM2AKAP2, TMEM150A, SPTBN2, EXO1, SERBP1, MFNG, TIMELESS, BOP1, MRPL24, RAD18, CENPH, MRPL16, PIGX, TMEM243, RBM15B, ELOVL6, FGFR1, PTPN7, DOCK9, PFAS, CORO1C, POFUT1, SOAT1, PECR, MYBL2,
OXCT2, BRCA1, OSBPL8, HSD11B2, SNX25, TXNL4A, NAB1, UQCRC1, MTA2, ZNF787, PRELID1, ARHGEF3, RFLNB, ZBED4, NFATC2, DENND4B, DCBLD1, TSHZ1, NOL4L, CTDSP1, MDH1, BMAL2, RCCD1, YDJC, ADAM22,
PTPN18, PYCR1, ITGA4, GOLPH3, UAP1, LRP5, ESCO2, NCAPD2, AURKB, KPNB1, JSRP1, DDX18, FBXL16, RITA1, SUPT16H, CTAG2, SERPINE2, XYLB, MTFP1, PUS7, DTL, ANP32B, PFKFB3, AMIGO1, UMPS,
C4orf46, RASA4, AHCY, POLE, CBX3, SNRPB, TIAM1, RCN3, OGG1, PTPRCAP, FBL, RNASE12, KLHL42, LACTB2, BIVM, TMEM203, DHX9, TMEM147, ARMC10, RFC5, CENPI, RFTN1, XRCC5, CD38, PPP1CC,
CDCA4, MSH6, ANGEL1, TOMM40, KIF26A, CENPK, SLC37A4, PUS1, SSR2, PDCD5, KDM1A, TMEM258, ADNP, PABPC4, ANKS6, SMARCD2, HLA-DOA, SLBP, EMB, FIBP, LITAF, MUSK, SGO1, MRI1, XYLT1,
DGCR8, MARS2, UBE2C, PA2G4, CCNE1, SACS, TMEM38A, SH2B2, DPY19L1, CENPM, GTF2I, RAP1GAP2, MEST, CENPA, CIITA, PREX1, ZIC2, MCM5, PCNA, MANEA, SLC25A43, LIME1, SYNE3, LRRFIP1, DNAJC10,
MANEAL, UBE2N, RANBP1, CDCA8, TNFRSF11A, PPM1G, CPOX, ARF3, PRKCB, PLP2, SMPD3, HJURP, SLC39A8, UQCRFS1, COPRS, CYB5A, SPCS3, RNF213, ADCY8, DUS1L, QARS1, NUDT22, SVIP, PPM1H, TAF15,
RASA4B, PRKDC, GINS1, IVNS1ABP, SLC35E2B, ACSF3, DVL2, SLC4A11, BIRC5, CLN6, PAICS, RPUSD1, TMPO, S100PBP, ARID5A, MBTPS2, RBL1, CHAF1A, PARP10, FOXM1, ATXN1, PKP4, EHBP1L1, CDK2AP1, SHCBP1,
CENPU, ABHD14A, HAUS6, VARS2, PPP1R16B, CTBP1, RNASEH2A, LAMA5, MOB3A, POLD2, SCAMP1, SFMBT2, SIVA1, BCL2, PTGR3, COX11, MIB1, BOLA3, PSME2, TLCD3A, APEH, MECR, SLC35C1, PGAM5, THAP4,
DHX15, MDH2, DTX4, ZNF22, SLC4A8, ZHX3, BRAT1, CORO1B, SEPTIN11, RBM38, MRM2, SP3, FMNL3, AMER1, GM2A, RGS16, PSMG1, HMGB2, BRI3BP, GCDH, AGRN, SETD3, NCAPG, ZNF664, VPS26B,
HVCN1, CCNF, PLD6, CACNG6, MEF2C, NRROS, TRAF3, NLRC5, LRP8, POP7, ARHGAP4, SLC25A10, MTCL2, CALM3, AKT1, GAS7, TTC13, ARL5A, ZDHHC12, ICMT, RBL2, YWHAQ, UBL4A, ATP11A, TYSND1,
GSPT1, PURA, CHAC2, SH3KBP1, STIM2, HEG1, P2RY8, RHPN2, CHAF1B, RIPOR2, KIF22, PGM2, LAMC1, CHID1, SLC25A19, USP2, POLR2D, MCCC2, NABP2, MAGEF1, ZDHHC23, MARVELD1, P2RX5, PRC1, SLC29A2,
RCC2, TMEM237, SLC43A1, XXYLT1, ID3, MAP4K1, TMEM97, PHF10, NT5E, ADA, GCN1, FARSB, HMGB3, NOM1, SUV39H2, SUCLG2, ITPR3, UXT, CNN2, NR2C2AP, DDI2, TUBB, TRAPPC6A, DEPDC1B, NDRG2,
CDCA7L, LPCAT1, PGP, AIMP2, ENTREP3, STEAP3, SEPTIN2, METTL5, BDH1, TMEM198, NUP37, TMED3, TLR7, DPY19L3, ADAM10, SLC25A4, EID1, AGO2, WDR76, TIMM21, CDC45, MTHFD1, TFAP4, RALY, ANKRD16,
HDHD5, TMEM109, CERCAM, DIPK1A, MGA, NHERF1, DUSP6, MOGS, COPG1, FRAT2, CLPTM1L, ITGAL, TBC1D5, CDK2, SNTB1, DEPDC1, BCL2L11, THEM6, KIAA0930, SH3BP5, DONSON, CCDC102A, SLC25A11, PSIP1, POLK,
MIB2, ALDH18A1, SARM1, RAD54L, EFR3B, MAP2K6, TASOR, MAD1L1, NCAPG2, CCND3, INPP5D, EPOP, VRK1, FBRSL1, FARSA, KHSRP, RHOT2, VAV2, CIRBP, NUF2, COQ9, CD44, TUBA1B, CHSY1, STOML2,
SYNCRIP, NAXE, MYBBP1A, STRBP, ASIC1, LY75-CD302, CMIP, FHOD1, TIFA, FMNL2, CAV1, CHST12, SLC44A1, LRRC14B, NHERF2, MOB1A, RRAD, GAA, DGKH, ICOSLG, ATP5MK, ERCC2, STK39, SSR1, HYAL2,
MPRIP, ATRAID, SLC12A4, CARS2, ZNF296, CXXC5, FERMT1, PLCL2, ADAM8, MYD88, PDS5B, SRSF1, ACY1, NIPSNAP1, RNASEH2B, PREB, CTNNA2, NSMF, SLC39A4, KHK, IRF4, ENTR1, UBA2, TXNDC5, D2HGDH,
MCM7, FDFT1, TCF7L1, ATP13A2, IMPDH2, PRR11, CAMKK1, DSCC1, FOXN3, GARNL3, PEX10, CD70, DUSP7, IRAG2, ALYREF, SPPL2A, ANO8, SEPTIN9, INAFM2, PKN2, GPRC5D, DDIAS, APEX1, KIF20A, TMCO4,
MAPK13, SRSF7, RRM2, CRACD, FMC1-LUC7L2, PMEPA1, BMP8A, DICER1, SMAD3, NCOR2, MLEC, IGFLR1, NUDT8, SIGMAR1, OBSCN, ETV6, MELTF, ATAD5, MTR, AFG3L2, HMMR, RAB11FIP1, U2AF2, NUP62, GOLM1,
ITPR1, GINS4, GEMIN4, TOP2B, MYLK, PRKD2, POLR2H, NDUFB10, SHISA5, TYMS, FANCD2, VAV1, PKMYT1, ECH1, CHCHD10, AVEN, GNAS, CBFB, SLC25A40, BLTP2, SEPHS1, CLCN4, CAMK1D, AHNAK, ABHD6,
KRCC1, STARD5, REEP5, TNIK, SACK1D, PDS5A, TFDP1, VMA21, TNFRSF13B, MYO19, SNRPG, HOMER3, PHLPP1, DTYMK, GOLIM4, DIS3L, MYB, HIPK2, SLAIN1, TRIM14, MTCL1, CLSTN1, WWC3, CCDC51, FABP5,
JPT1, RRAS2, MIMS2, SMC1A, DNAJC19, ZNF276, PROB1, NT5DC2, HID1, MCRIP2, ASB13, ADGRA2, LDLR, CKLF, SLC27A4, TOP2A, HNRNPUL2, HDAC7, NCAPH, RASSF3, DENND10, SGO2, ADGRG5, GALNT10, MMAB,
DUSP3, TROAP, KCNC4, NOTCH1, CFAP20, ACO1, RNPS1, MED12L, PTK2B, CELSR2, PMVK, CD79B, MRPL17, C11orf24, KANK2, TRIM35, HNRNPA3, BATF3, RBMX, SPNS1, MINPP1, TMCC3, CCSAP, ABHD14B, RASGRP2,
LSM4, HNRNPU, OSBPL1A, LSM2, RRAGD, SAMD1, CHN1, EDEM3, IL17D, ZWINT, HPDL, CAMK2D, FCHSD2, PLEKHO1, ALDH5A1, CAPRIN1, MYC, TNFAIP8, UBE2S, NUP210, ANKLE1, IRS1, DAB2IP, EML1, NUCKS1,
PRXL2A, POC1A, SRPK1, BAZ1B, FAM111B, CDC25A, CCNE2, HRAS, KDM2B, ITGA6, NCAPD3, IQSEC1, GBP4, DDX11, PRKAR1B, ERP29, LRRCC1, KAT2A, TRIM24, YWHAH, PLCG1, TKFC, DENND11, CPT1A, GHDC,
BCR, PRKCA, USP7, SHLD2, PCYOX1L, POLR2F, ALCAM, TRIP13, EEF2KMT, PTDSS1, OXSR1, CXCR4, UNC13A, RAB3IP, CD151, CALM1, MAD2L1, GOLGA8S, ERAP1, TAPBP, HMOX2, EIF3A, TMEM131L, MLLT6, IMPDH1,
SLC4A7, PRPF4, CSRP1, GCSH, HIRIP3, CLSPN, IL27RA, BOLA2B, PABIR2, CHAMP1, PLGRKT, IPO5, TXNDC17, POTEF, GDF11, TACC3, TRAK1, GIPC1, PACSIN3, PRADC1, PUS7L, R3HDM1, CHPF, NSD1, ANKRD27,
CPSF3, MKI67, MSI2, TLE5, LYAR, PLCG2, CYCS, PNKD, RAB31, ERI1, TTK, ISOC2, TMC8, CNPY2, ARHGEF25, LTBP1, CMTM4, ESRRA, RAD51, PAQR8, UNC93B1, SUZ12, DHX33, H2AZ1, SDHA,
CARM1, NHP2, CDK1, STRADB, LRIF1, CISD3, LSP1, CDCA2, VKORC1L1, MCUB, KIF11, FAABTP, NANOS1, PTBP1, IARS2, SLC16A9, HS2ST1, PITX1, SLX1A, GLUL, PRKAR2B, COMTD1, CUX2, ITGB7, WDR35,
TTC3, ORAI2, IRF2, PYCR3, RDH14, TMC6, BMP2K, ABCA3, MRPL15, ITPRIPL1, LMNB2, KIF23, RFC3, TSPAN3, MAGEA1, PRXL2B, TM7SF2, SEPTIN6, PODXL, ADAM23, F12, JCHAIN, PTPN6, MSH2, HOMER1,
MIDEAS, SCRIB, GLRX5, NDC1, PHB1, NXPH4, CCDC88C, TMA7, PSEN2, ABHD11, FLNB, GNB4, POLR3K, MYBPC2, TBC1D9B, MTX2, GRSF1, SQLE, BCL7C, DNAJC5, ST8SIA4, ZNF710, NFE2L3, PRKX, TOPBP1,
POGLUT2, SSBP2, TPCN1, ZDHHC2, EIF1AX, HELLS, HMGCS1, SNX18, IKBIP, UVRAG, CHST4, ATP2A3, MPP3, WEE1, DMXL2, SKA2, SOHLH1, SYNGR2, PARK7, DNAJC9, NFYB, TPD52, DDX56, CALM2, SCLY,
MZB1, SUMO2, HIP1R, SEC23B, PIDD1, SLC43A3, SLC25A23, RAD54B, TMEM106C, HBS1L, FANCI, SPC25, TNFRSF21, SEH1L, RABL6, DMAC1, C1GALT1, VDAC1, PPARGC1A, FDX1, UBE2T, SLC66A2, LRFN1, PANK1, CHLSN,
UGP2, DHCR7, HMGN1, CPNE7, RNPEPL1, CENPB, DGKD, GINS2, SETBP1, RAB33B, TBCD, CARD11, NUDT21, NAB2, SLC25A37, PDCD2L, SCCPDH, USP37, PINX1, NEK6, CSE1L, RCAN2, CENPV, CYP51A1, LSM6,
CBX2, EHMT2, ALDH16A1, PRMT7, NME4, F8A1, DAG1, RUMY4, FBXL6, PLXNB2, CNDP2, MCMBP, RPIA, DIXDC1, PSMC3IP, ZNF395, CBX1, AURKA, DARS2, PCDHB11, HOOK2, VKORC1, KNTC1, E2F8, ZBTB12,
ECT2, GALK1, RRP9, GMPS, TRABD2A, CMSS1, SERPINF1, DVL1, REXO2, CELF2, KIF18B, SLC25A42, NANOS3, FADS2, ERGIC1, RBFA, MAP3K20, ADSS2, CSNK1G2, GMCL1, PITPNM2, TELO2, LIMD2, ABHD10, NOMO2

Study: GSE171837
